Organism: Homo sapiens
Source: Enrichr library LINCS L1000 Chem Pert
Set type: genes differentially expressed after treatment with a drug or compound
Resource: https://clue.io/

Up-regulated or higher (92):
FBN1, COL4A1, IFITM1, DEPP1, CCDC92, HOPX, NKX3-1, TMSB15A, LYPD3, AHNAK, ADAMTS5, PIEZO2, CAMLG, SORL1, TNFAIP2, CYBA, KLHL21, CDK19, SFTPA2, PTN, HBP1, SIDT2, CLEC7A, HGSNAT, HDAC6,
SOX4, KRT17, P2RX4, TCN1, MAGED2, CHST2, DEPTOR, LTF, CDKN2A, TXNIP, SFTPB, NOP53, ANK3, COL5A2, SLC1A1, BHLHE41, MYLK, NMT2, GAA, GALC, F5, RARRES1, EGR2, MTMR11, DPP4,
GRN, MAF, MYRF, TRAPPC6A, TMC5, GOLGA8H, CYTH1, DAPK1, PDZK1IP1, COL4A2, HLA-E, MAGED1, LGALS8, CPD, CCL5, CDKN1C, AZGP1, PBXIP1, CX3CR1, SLC4A4, RAB40B, COBL, ADRB2, RBP1, ZNF185,
SH3BGRL, LGALS2, TNFSF10, LTBP3, IRS2, RNASE4, P4HTM, EFNA1, KRT7, EGFR, DUSP4, TGM2, TSPAN8, ARHGEF12, RELB, SERPINB9, EML3

Down-regulated or lower (55):
- ADIRF (adipogenesis regulatory factor)
- ASNS (asparagine synthetase (glutamine-hydrolyzing))
- ATF3 (activating transcription factor 3)
- BTG3 (BTG anti-proliferation factor 3)
- CD24 (CD24 molecule)
- CDC25A (cell division cycle 25A)
- CDC6 (cell division cycle 6)
- CEMIP (cell migration inducing hyaluronidase 1)
- CEP15 (centrosomal protein 15)
- CXCL14 (C-X-C motif chemokine ligand 14)
- CXCL9 (C-X-C motif chemokine ligand 9)
- DPM1 (dolichyl-phosphate mannosyltransferase subunit 1, catalytic)
- DSCC1 (DNA replication and sister chromatid cohesion 1)
- ECM1 (extracellular matrix protein 1)
- FABP1 (fatty acid binding protein 1)
- FKBP14 (FKBP prolyl isomerase 14)
- GINS1 (GINS complex subunit 1)
- GREM1 (gremlin 1, DAN family BMP antagonist)
- GRWD1 (glutamate rich WD repeat containing 1)
- HSPH1 (heat shock protein family H (Hsp110) member 1)
- IDI1 (isopentenyl-diphosphate delta isomerase 1)
- IGL (immunoglobulin lambda locus)
- IL13RA2 (interleukin 13 receptor subunit alpha 2)
- LYZ (lysozyme)
- MCM10 (minichromosome maintenance 10 replication initiation factor)
- MRPL13 (mitochondrial ribosomal protein L13)
- NET1 (neuroepithelial cell transforming 1)
- ODC1 (ornithine decarboxylase 1)
- PCCA (propionyl-CoA carboxylase subunit alpha)
- PCP4 (Purkinje cell protein 4)
- PDGFRA (platelet derived growth factor receptor alpha)
- PHGDH (phosphoglycerate dehydrogenase)
- PHLDA1 (pleckstrin homology like domain family A member 1)
- PIR (pirin)
- PNO1 (partner of NOB1 homolog)
- POLG2 (DNA polymerase gamma 2, accessory subunit)
- PSAT1 (phosphoserine aminotransferase 1)
- PSMD12 (proteasome 26S subunit, non-ATPase 12)
- RFC3 (replication factor C subunit 3)
- RGS1 (regulator of G protein signaling 1)
- RUBCNL (rubicon like autophagy enhancer)
- S100A8 (S100 calcium binding protein A8)
- SRSF10 (serine and arginine rich splicing factor 10)
- SRSF3 (serine and arginine rich splicing factor 3)
- TFRC (transferrin receptor)
- TMEM158 (transmembrane protein 158)
- TOB1 (transducer of ERBB2, 1)
- TOMM34 (translocase of outer mitochondrial membrane 34)
- TSPAN13 (tetraspanin 13)
- TSPAN4 (tetraspanin 4)
- TXNDC9 (thioredoxin domain containing 9)
- UCHL3 (ubiquitin C-terminal hydrolase L3)
- UGCG (UDP-glucose ceramide glucosyltransferase)
- WDR77 (WD repeat domain 77)
- XIST (X inactive specific transcript)

Gene list: LJP006 A549 24H-GSK-1059615-3.33
